Organism: Mus musculus
Source: Enrichr library Gene Perturbations from GEO
Set type: genes differentially expressed after knockdown, knockout, mutation or overexpression of the named gene
Resource: http://www.ncbi.nlm.nih.gov/geo/

Up-regulated or higher (405):
3110027N22Rik, 4933430I17Rik, 9330161A08RIK, A630081D01Rik, Aass, AB124611, Abcd2, Acod1, Acp5, Adam8, Adgre1, Ahsp, Aif1, Ak2, Anpep, Anxa4, Aqp9, Arg1, Atp6v0c, Atp6v0d2, Atp6v1c1, AU015536, B3gnt7, Basp1, Batf3,
Bcap29, Bcl2a1d, Bex1, Bhlhe40, Blnk, Bpifa2, Bst1, C1qa, C1qb, C1qc, C2, C3, C3ar1, Ca13, Ca6, Capg, Casp1, Catsperd, Ccl11, Ccl12, Ccl2, Ccl24, Ccl3, Ccl4, Ccl6,
Ccl7, Ccl8, Ccl9, Ccr1, Ccr5, Cd14, Cd177, Cd200r1, Cd200r4, Cd22, Cd274, Cd300a, Cd300lb, Cd300ld, Cd300lf, Cd33, Cd44, Cd48, Cd52, Cd53, Cd68, Cd72, Cd83, Cd84, Cdk1,
Cerk, Ces2c, Cfi, Cfp, Ch25h, Chi3l1, Chia1, Chil3, Chil4, Cideb, Ckmt1, Clca1, Clec11a, Clec4a2, Clec4a3, Clec4d, Clec4e, Clec5a, Clec7a, Clip4, Clmp, Col3a1, Corin, Cotl1, Coxfa4l3,
Cpxm1, Crlf2, Csf2rb, Csf2rb2, Cstb, Ctsb, Ctsd, Ctsk, Ctsl, Ctss, Ctsz, Cxcl1, Cxcl13, Cxcl2, Cxcl3, Cxcl5, Cyba, Cybb, Cyth4, D11Ertd717e, D17H6S56E-5, Ddhd1, Dhcr7, Dpp7, Duox1,
Duoxa1, E230032D23Rik, Egr2, Emilin2, Enpp1, Evi2b, F10, F7, Fabp4, Fabp5, Fabp7, Fam20c, Fbp1, Fbxl2, Fcer1g, Fcer2a, Fcgr2b, Fcgr3, Fcgr4, Fcna, Fcrl2, Fermt3, Fetub, Fga, Fgg,
Fgl1, Fgr, Fn1, Fnip2, Ftl1, Ftl2-ps, Fxyd4, Gas2l3, Gatm, Gba1, Gclc, Gdf15, Gkn3, Gla, Glrx, GM3601, Gm8615, Gngt2, Got1, Gp2, Gpnmb, Gpr137b, Gpr176, Gpr34, Gpr65,
Gpr84, Grn, Guca2a, Gusb, Havcr2, Hcar2, Hcls1, Hebp1, Hdc, Hexa, Hexb, Hk3, Hmgb3, Hpse, Hvcn1, Igf1, Igh-VJ558, Ighg, Ighg1, Ighg2b, Igkv6-23, Igkv8-30, Igkv9-120, Igsf6, Il1a,
Il1rn, Il20rb, Il33, Il4i1b, Il6, Il7r, Itga7, Itgam, Itgax, Itgb2, Itih4, Jchain, Junos, Kcnn4, Kynu, Lair1, Lap3, Lcn2, Lgals1, Lgals3, Lgmn, Lhfpl2, Lhx2, Lilrb4a, Lipa,
Litaf, LOC100038947, LOC432459, LOC433053, Lpxn, Lrg1, Lrp12, Ly6i, Ly75, Ly86, Ly9, Mafb, Malt1, Marco, Matcap2, Mcoln2, Mcoln3, Mfge8, Mfsd12, Mfsd2a, Mgl2, Milr1, Mki67, Mmp12, Mmp13,
Mmp19, Mpeg1, Mrc1, Mreg, Ms4a6d, Ms4a7, Ms4a8a, Msr1, Msrb1, Psap, Mthfd2, Mtmr7, Mvd, Myo1f, Myo1g, Myo5a, Myo7a, Nabp1, Naglu, Naip2, Naip5, Ncf1, Ncf2, Ncf4, Nckap1l,
Nek6, Nfil3, Nfkbie, Noxo1, Npl, Npy, Nrros, Oas1a, Oit3, Olr1, Orm1, P2ry10b, P2ry14, P2ry6, Panct2, Pbld2, Pcx, Pdcd1lg2, Pigr, Pik3r5, Pim1, Pira1, Pira2, Pirb, Pkdcc,
Pkib, Pla2g15, Pla2g7, Pld3, Plek, Plin2, Pnpla7, Rbp4, Pparg, Procr, Proz, Prune2, Ptgir, Qpct, Rab32, Rarres1, Retnla, Rftn1, Rgs1, Rilpl2, Ripk3, Rnase2a, Rnase2b, Rnf128, Rnf149,
Rnf19b, Rpl39l, S100a1, Saa3, Sdf2l1, Selplg, Serpina3g, Serpina3m, Sgpl1, Spp1, Sgpp2, Sh3bgrl3, Sh3bp2, Sh3pxd2b, Sirpa, Sirpb1a, Slamf7, Slc11a1, Slc15a3, Slc16a6, Gda, Slc26a4, Slc31a2, Slc37a2, Slc38a6,
Slc39a11, Slc39a12, Slc39a2, Slc41a2, Slc5a1, Slc6a12, Slc6a20a, Slc7a11, Slc7a2, Slco4c1, Slfnlnc, Slpi, Smap2, Snx7, Soat1, Socs3, Spdl1, Spi1, Sprr2a1, Sprr2a2, Spsb4, St3gal4, Stac2, Steap4, Sting1,
Stra6l, Syk, Tbxas1, Tcirg1, Tfec, Tfrc, Tgm1, Timp1, Tlr13, Tlr8, Tm7sf2, Tmem106a, Tmem213, Tmem26, Tmem268, Tnfrsf22, Tnfrsf9, Lcp1, Tpcn2, Trem2, Treml6, Trim29, Trpv2, Ttyh2, Tyrobp,
Vat1, Wfdc17, Wfdc18, Wfdc21, Zranb3

Down-regulated or lower (195):
1810010H24Rik, 2900002J02Rik, 5830408B19Rik, 6030422H21Rik, A230058F20Rik, Aard, Abca8a, Abi3bp, Acaa1b, Acot1, Actc1, Actg2, Acvrl1, Adamts1, Adcy8, Adig, Adipoq, Adrb2, AI661384, Akap12, Alas2, Amph, Amy1, Ankrd29, Ankrd63,
Aoc3, Arxes2, Tat, Atp1a2, Azgp1, Bambi, BB144871, Bbof1, BC048546, Bdnf, Bex2, Bmp6, Bpifa1, Ca3, Cbr2, Ccdc85a, Cdc42bpg, Cdkn1c, Ces1f, Cfap96, Cfd, Chad, Cidea, Cidec, Ckmt2,
Cldn8, Cnn1, Cox7a1, Cox8b, Cpm, Csrp3, Cst8, Cyp1a1, Cyp2a5, Cyp2d22, Cyp2e1, Cyp2f2, Cyp4b1, Cytl1, D530037H12Rik, Dusp1, Dzank1, Ear1, Ednrb, Efcab10, Eng, Errfi1, Esm1, Fabp1, Fam107a,
Fgfbp1, Fibin, Fmo1, Fmo3, Fmo5, Fosb, Fpr2, Fxyd1, Fxyd3, G0s2, Galnt15, Gm2897, Gm3373, Gpr155, Gria3, Gsta1, Gsta2, Gsta3, Hamp, Hbb-b2, Hecw2, Hoatz, Hsd11b1, Ifit1bl1, Igfbp6,
Iqschfp, Itga8, Kif26b, Klf15, Klhl29, Klra8, Krt79, Lims2, Lmod2, LOC100503057, Lrat, Lrtm2, Ltbp4, Lum, Lypd2, Lyve1, Map3k6, Mapt, Mb, Meig1, Mindy4, Mlf1, Ms4a4d, Myh6, Myh7,
Myl4, Myl7, Myl9, Myoz2, Myrip, Myzap, Nap1l3, Ndrg2, Negr1, Nppa, Nrn1, Nt5dc2, Omd, Otud1, Pcolce2, Pcp4l1, Per1, Pierce1, Pir, Pllp, Pln, Pon1, Ppbp, Ppp1r14a, Prkg2,
Pwwp3b, Pxdc1, Ramp2, Rasgef1b, Reck, Retn, S1pr1, Scgb3a1, Scgb3a2, Scube2, Sgcd, Slc38a4, Slc5a12, Slc5a8, Slc6a15, Sln, Smad6, Smpx, Snai2, Spa17, Spmip6, Stk33, Sult1a1, Sult1d1, Synm,
Tcap, Tecrl, Tek, Tff2, Thbd, Thrsp, Tmcc2, Tmem45b, Tnnc1, Tnni3, Tnnt2, Tns2, Tnxb, Tppp, Tril, Trpc6, Tslp, Usp2, Vegfd, Vldlr

Set: Il13 OE mouse GSE35979 sample 1032
Study: GSE35979
